Organism: Homo sapiens
Source: Harmonizome dataset LINCS L1000 CMAP CRISPR Knockout Consensus Signatures
Set type: gene perturbation
Association: gene-gene associations by differential expression of gene A following perturbation of gene B
Measurement: gene expression by L1000 assay

Increased expression (250):
GABRP MAP7 PROM1 S100A8 TMEM158 IKBKE PTGER4 CHAC1 TPD52L1 PTK2B SPINK2 S100A9 CTSD PDZK1IP1 PHLDA2 CX3CR1 TSPO RHOBTB3 COG7 AOC1 RRAGA SGK1 LYN CHI3L1 NRCAM
ZNF91 OAT HIRA CRABP1 S100A7 FCN1 CLDN3 TCTA SRC BTF3P11 KANK1 RNPS1 PI3 ROPN1B EEIG1 CTNND1 CORO1A EN1 AKT3 ARMCX1 KRT81 KRT15 TIMM22 TFF1 EPCAM
ZNF652 CHI3L2 NEAT1 ATP8B1 RAB14 ZFP36 JUNB GBP2 RAD23B EFHD1 HPGDS AREG MYB CLDN8 CTSZ XYLT1 GATAD2A SMURF2 CHST2 KLF2 MMP7 BTG1 BAX IER5 NOTCH1
EGR1 IL32 SLC38A1 EREG TRPS1 SLC5A6 TBC1D31 MCTP1 ELF5 HS2ST1 GBP1 CHGB ADM LCK CALB2 TTC39A NRIP3 PLIN2 TLR4 STK38 GGT1 BSG CITED2 KPNA2 TRAPPC6A
CD38 DGKZ DLST KLF4 ZNF665 EXT1 GASK1B NOX4 AZGP1 SAT1 ANGPT1 KRT14 KCNK5 HACD1 NCOA3 FZD1 AMIGO2 ZBTB38 PHACTR2 PEG3 AKAP1 CRYAB IER2 XIC MYBPC1
ETFB TLK2 ZNF264 DYNC1LI2 MAP3K5 MBOAT2 CXCL5 MYOF KCTD13 FMO1 RAP2A AK1 MVP ZNF721 DPP4 GUSBP3 HNRNPA0 YWHAH ADGRE1 VNN1 PCSK1N ZNF83 SNX7 MLXIP TOX
DSC2 TARP MYBL1 DERL1 PELI1 CEACAM1 LGALS2 ARPC5L TOB2 CRYBG1 BCL2A1 DUSP1 LRRC59 FAM131A VTCN1 PARM1 PLEKHM1 PLOD2 NPR3 CES3 MAN1A1 GSTK1 KLF10 CLDN7 DDR2
PITX3 CEBPG CYP1B1 NFASC ZNF160 EFNB2 TSPYL5 FABP7 SFRP1 RXYLT1 CCL8 NPIPB3 SPATA20 LAT2 S100A10 RTN2 ALAS1 BLTP2 ESRP1 ELAPOR1 EFHD2 GGTLC1 CXCL1 SCO2 SLC35D1
IL17RA CD69 KRAS GATA6 GREB1 CKS2 TUFT1 CRABP2 TAF15 MFGE8 CLPTM1 SRD5A1 DNAJC7 RAD21 ARHGEF9 STAC LPIN1 H2AX CELSR2 RC3H2 SOX10 ENC1 PIM1 PDE8B CAPN2
ACO2 TVP23B TRAPPC3 PRR11 ABLIM1 SFRP4 RHOB MMP1 MARCHF3 ZFP36L2 STX3 GRAMD4 TRAF3IP2 KLHDC8A CSRP3 NT5E EML2 GALNT12 CLASRP BBOX1 IRX5 MMP12 HEPH RBM8A PDHX

Decreased expression (250):
SPRED2, PDGFC, CXCL14, CNPY3, BCHE, SELENOP, LYPD1, CFH, JCHAIN, PLAT, GNAS, CFB, MNAT1, HSD17B4, ERBB3, ADGRG2, BST2, ADIRF, ACAT2, CHN1, SLC30A1, RAMP1, ID1, LRRC17, PRDX2,
MAOA, TSPAN13, MSLN, S100A2, TMSB15A, TMT1A, ITM2C, MT1M, ZCCHC24, SPINK1, SEMA3C, MECOM, GNMT, AQP3, PPP3CA, FBLN1, AGR2, NELL2, FOXF1, MEIS1, HAL, PDLIM1, CNN3, TCF4, FABP4,
HOMER2, ENPP2, SERPINF1, ODC1, NXN, CTSV, TSPAN8, ASPN, SNX13, GPC3, TIMM17B, IL1R1, GGH, RETREG1, ACKR1, MATN2, SSBP2, TMEM45A, ANOS1, BPHL, ID3, TUBB2B, UAP1, PSMD10, DMBT1,
MXRA5, FGFR3, SEMA3A, CPVL, VWF, FGL1, UCP2, CPE, A2M, ERGIC2, RAPSN, SEPTIN10, FGFR1, LSM5, CYP4B1, HSD11B1, CD209, AKR1C2, LIMCH1, ARL3, C1R, ACOT7, SYBU, EPHB2, LRRFIP1,
CPS1, FZD10, EGLN3, ENO2, PCSK6, GPX1, CCND2, GREM1, FGB, LPAR1, UQCRQ, SCNN1A, NSL1, LCP1, TMEM50B, MTARC1, AKAP8, LRIG1, EIF2S3, GPC1, ADK, LTBP1, TRAPPC2L, KANK2, THBD,
OLFM1, NVL, FIS1, JADE1, PDZD2, COL3A1, PPA2, C1S, PER3, ZBED1, TGFBI, SLCO2B1, PLLP, DEGS1, CEBPA, LAMP2, FGG, AKR1C1, MT1F, CD302, CSRP2, FXYD1, CHKB, HNRNPL, MAPKAPK3,
UBE2E3, CDH6, GFOD3P, MFAP3, COX7B, IGFBP2, CD99, CHN2, MAN2A1, RPS4Y1, SPARC, IGFBP3, L1CAM, AQP9, LANCL1, CTSC, MFAP4, CYTH1, MOXD1, LYRM1, DACH1, HSP90B1, COL5A2, REEP1, MYO10,
SKP1, CCL21, NHS, CYB5A, COL4A5, RCN2, THYN1, ITIH1, DYNLT1, TMX4, SORBS1, COXFA4, CLNS1A, GATM, GRB14, CLC, APOC2, ARG2, FAM162A, COMMD10, S100P, DOCK1, TCF12, SLC22A1, CFI,
SELENOW, LAMP5, JPT2, AP3S1, ARG1, SH3BP4, GEMIN2, SLC48A1, EGFL6, LAGE3, SMYD2, PALMD, ELOVL5, TXNDC9, DES, BRD3, ELK3, PCOLCE, C4BPA, TAF12, FERRY3, PON2, SERPINA4, ADAMTSL3, C7,
BZW1, EAPP, SSR4, INSIG2, RARRES2, H2AZ2, INPP5A, SNAP23, PJA2, BMP4, DCTN4, DIPK1A, TJP2, HBB, CFD, PEX19, RAB20, TGFB3, SLIRP, ALDOA, SRGAP3, CXADR, ATP1A2, ANKMY2, MYBL2

Set: ATP1A4
ATPase, Na+/K+ transporting, alpha 4 polypeptide. The protein encoded by this gene belongs to the family of P-type cation transport ATPases, and to the subfamily of Na+/K+ -ATPases. Na+/K+ -ATPase is an integral membrane protein responsible for establishing and maintaining the electrochemical gradients of Na and K ions across the plasma membrane. These gradients are essential for osmoregulation, for sodium-coupled transport of a variety of organic and inorganic molecules, and for electrical excitability of nerve and muscle. This enzyme is composed of two subunits, a large catalytic subunit (alpha) and a smaller glycoprotein subunit (beta). The catalytic subunit of Na+/K+ -ATPase is encoded by multiple genes. This gene encodes an alpha 4 subunit. Alternatively spliced transcript variants encoding different isoforms have been identified. [provided by RefSeq, Jul 2008] (NCBI Entrez Gene Database, 480)
Link: https://ncbi.nlm.nih.gov/gene/480
